Organism: Homo sapiens
Source: Harmonizome dataset Tahoe Therapeutics Tahoe 100M Perturbation Atlas
Set type: drug perturbation
Association: gene-drug perturbation associations by differential expression of gene following drug perturbation
Measurement: gene expression by RNA-seq

Increased expression (100):
AKAP12, ARPC1B, SMURF1, EGFR, VIM, EZR, ITGA2, EFNA5, LMO7, DOCK5, PSD3, GPRC5A, FLNB, ASPH, YWHAZ, PABPC1, VCAN, VCL, ITGA6, AHNAK, PRSS3, GREB1L, ERRFI1, DSPP, PITPNC1,
PRRC2C, ITGB1, SLC38A2, RABGEF1, ITPRID2, PTPRR, TMSB10, TM4SF1, CD55, SACK1A, MYOF, AKAP13, PTMA, EIF1, ETS1, KCNK1, TPM4, NPSR1, LRRFIP1, MPRIP, JMJD1C, RABGAP1L, SMAD3, DDX60L, ASAP2,
DCBLD2, CEACAM1, RPL4, B2M, UACA, ARHGAP5, NCOA3, CD59, CFLAR, PLAUR, ACTN4, RRBP1, CEACAM6, PRELID2, DSG2, SPTBN1, FNDC3B, TRIP12, ARL6IP1, KTN1, PTPN12, ARHGAP42, SLC35F3, S100A10, CAPN2,
BCL2L1, PDLIM5, RPS21, LAMA4, HMGA2, COL17A1, AGAP1, ZBTB20, PLEC, TFPI, B4GALT5, KMT2C, FGD6, LOC112694756, ACTG1, S100A4, EHBP1, OGA, F3, MED13L, BCAR3, KLF6, TRIO, LY6E, ITGB4

Decreased expression (100):
DHRS9, NDRG1, LAMB3, MXD1, LMTK2, EGR1, KLK10, HSP90AA1, POTEF, GPCPD1, RAB7A, HMGA1, SEC24A, PDIA3, HSP90B1, MBOAT2, MUC17, NUP58, FXR1, MAP1LC3B, ANXA1, BLZF1, FOSB, USP3, QKI,
RBCK1, PNPLA8, HSPA9, WAC, PPDPF, HBP1, BTAF1, COPA, PSMD14, ABL2, HSPH1, STAM, PHLDA1, FUT8, SRP54, VEGFA, WDFY2, YTHDC1, FGFR1, MYO5B, CAPZA1, UBA6, NAP1L4, MSN, FOSL1,
NUS1, TBC1D15, THBD, CYB5B, ITPR3, UBAP1, ARIH1, ARHGAP12, PRRC1, SPDYA, COPB1, SERPINE1, LCN2, HM13, CSTB, DPY19L1, ARHGEF10, HSPA8, INPP1, TRA2B, DYRK1A, PDCD10, MORF4L2, ASNS, SEC23IP,
DDIT4, CAPZA2, NIBAN1, MYRF, FOS, PICALM, ZC3H3, UFM1, CSGALNACT2, VEZT, GDAP2, RAB11FIP5, GFPT1, HSPA5, STAM2, CD164, CCNT2, RAI14, LRP5, MGST1, P4HB, MLF1, PPP2CB, TRAF3, MIMS1

Set: Dorzolamide (hydrochloride)_AsPC-1
Dorzolamide (hydrochloride) perturbation in AsPC-1 cell line (Tahoe Therapeutics)
